# BE-70-YH17_1uM

Organism: Homo sapiens
Source: Harmonizome dataset NIBR DRUG-seq U2OS MoA Box Gene Expression Profiles
Set type: drug perturbation
Association: gene-drug perturbation associations by differential expression of gene following drug perturbation
Measurement: gene expression by RNA-seq

Dose=1uM, LG 100268, Insulin Sensitizers;ABCA1 Expression Enhancers;Antiinflammatory Drugs;Retinoid RXR Agonists;Angiogenesis Inhibitors targeting RXRB, RXRG (Novartis, 3922)

Increased expression (15):
SCD, PPDPF, RPL31, SREBF1, RPS28, ABCG1, TGM2, LPCAT3, ECH1, AQP3, KRT81, ELF3, EFHD2, TPM2, FLNB

Decreased expression (32):
CLPTM1L, TNFAIP1, CRYAB, NDUFB3, GLRX, PTPRK, FXYD6-FXYD2, HACD1, MLF1, KRT17, C1QTNF12, KHK, TPM4, AMIGO2, COMMD3-BMI1, MOXD1, DUSP18, CRELD2, METRNL, EFCAB14, HAPLN1, UBE2J1, ZNF281, ARF5, CD9,
LANCL2, ERG28, AP1S2, SPCS3, RAI1, EPHB4, TIFA

Link: https://pubchem.ncbi.nlm.nih.gov/compound/3922
